Organism: Homo sapiens
Source: Enrichr library LINCS L1000 Chem Pert
Set type: genes differentially expressed after treatment with a drug or compound
Resource: https://clue.io/

Up-regulated or higher (48):
ABHD4, ADA2, ADH1B, AKR1B10, AKR1C1, AKR1C2, AKR1C3, ALDH1A1, ANXA4, CA12, CALB1, CD24, CDKN1B, CHL1, CRYAB, CRYBG1, CST3, CXCL5, CYP1B1, EDNRB, EIF5A, H2AZ2, H3-3B, HOXB7, HOXC6,
IGFBP5, IKBKE, IMPA2, KLF4, KLF9, MAP3K5, MAP7, MECOM, NEBL, NFIL3, NUPR1, PAPSS2, PER1, PIK3R1, RGS2, RHOBTB3, SATB1, TECR, TLE1, TMEM100, TMT1A, TOB1, TSC22D3

Down-regulated or lower (97):
COL6A2, CXCL8, PHLDA2, DUSP5, DPT, COL9A3, JUN, CXCL3, HBEGF, EPHA2, MT1F, CDK17, CCNE2, IER3, NOP2, CCL20, IL1RN, HMOX1, LIF, SYNJ2, PTX3, IL1B, IRF7, DDX21, FOSL1,
ELK3, A2M, ETS1, CD9, CXCL1, CCN1, EREG, KRT18, STX1A, KRT14, GPX1, LPXN, CHIC2, SLC16A3, IER2, TGFA, DENND5A, PTPRE, SFRP1, SERPINB2, TMEM158, COL4A5, CXCL2, CCND2, HHEX,
CD83, GLS, SMURF2, EIF5A, PLIN2, TNFRSF12A, KDM6B, MAP2K3, MMP8, BAZ1A, TUBB6, THBS1, TACSTD2, SPRY4, CCL4, NRIP1, FN1, MAFF, ICAM1, ZC3H12A, EHD1, MT1E, BCL2A1, SPHK1, MOB1A,
NBL1, ACP5, TSC22D2, PLA2G7, ARG1, DUSP6, PLAUR, SOX9, EGR3, G0S2, AREG, TFAP2C, VCL, WASHC4, SLC31A2, EGR1, PHLDA1, ANXA3, MT1G, MGLL, MYC, LAMC2

Gene set: LJP006 HME1 3H-saracatinib-10
